Organism: Homo sapiens
Source: Harmonizome dataset CMAP Signatures of Differentially Expressed Genes for Small Molecules
Set type: small molecule perturbation
Association: gene-small molecule associations by differential expression of gene following small molecule perturbation
Measurement: gene expression by microarray

Increased expression (99):
- A1CF (APOBEC1 complementation factor)
- ABCB9 (ATP binding cassette subfamily B member 9)
- ACRV1 (acrosomal vesicle protein 1)
- ARFGEF2 (ARF guanine nucleotide exchange factor 2)
- ARG1 (arginase 1)
- ASAP3 (ArfGAP with SH3 domain, ankyrin repeat and PH domain 3)
- BTBD7 (BTB domain containing 7)
- C19orf73 (chromosome 19 open reading frame 73)
- CCDC6 (coiled-coil domain containing 6)
- CDC25C (cell division cycle 25C)
- CLCF1 (cardiotrophin like cytokine factor 1)
- CLN8 (CLN8 transmembrane ER and ERGIC protein)
- COMMD4 (COMM domain containing 4)
- CRIP1 (cysteine rich protein 1)
- CXCR2 (C-X-C motif chemokine receptor 2)
- DENND4A (DENN domain containing 4A)
- DGCR2 (DiGeorge syndrome critical region gene 2)
- DIDO1 (death inducer-obliterator 1)
- DIP2A (DIP2 acetate--CoA ligase A)
- DNAAF1 (dynein axonemal assembly factor 1)
- EPHX2 (epoxide hydrolase 2)
- EPOR (erythropoietin receptor)
- FAABTP (fatty acid amide binding transmembrane protein)
- FGFR4 (fibroblast growth factor receptor 4)
- FSTL3 (follistatin like 3)
- FUT4 (fucosyltransferase 4)
- GM2A (ganglioside GM2 activator)
- GNE (glucosamine (UDP-N-acetyl)-2-epimerase/N-acetylmannosamine kinase)
- GOLGA4 (golgin A4)
- HLCS (holocarboxylase synthetase)
- IFI6 (interferon alpha inducible protein 6)
- IFT140 (intraflagellar transport 140)
- IGFBP5 (insulin like growth factor binding protein 5)
- IL2 (interleukin 2)
- ITM2C (integral membrane protein 2C)
- KCTD13 (potassium channel tetramerization domain containing 13)
- KDM4C (lysine demethylase 4C)
- KIAA0930 (KIAA0930)
- KLF3 (KLF transcription factor 3)
- KLF9 (KLF transcription factor 9)
- LAMP1 (lysosome associated membrane protein 1)
- LRCH3 (leucine rich repeats and calponin homology domain containing 3)
- MAP4 (microtubule associated protein 4)
- MAPK14 (mitogen-activated protein kinase 14)
- MED18 (mediator complex subunit 18)
- MEFV (MEFV innate immunity regulator, pyrin)
- MOCS1 (molybdenum cofactor synthesis 1)
- MPZL2 (myelin protein zero like 2)
- MSL3 (MSL complex subunit 3)
- MTARC2 (mitochondrial amidoxime reducing component 2)
- MYO1D (myosin ID)
- NAB2 (NGFI-A binding protein 2)
- NACA2 (nascent polypeptide associated complex subunit alpha 2)
- NF1 (neurofibromin 1)
- NRF1 (nuclear respiratory factor 1)
- OLFML2A (olfactomedin like 2A)
- PATJ (PATJ crumbs cell polarity complex component)
- PCDH9 (protocadherin 9)
- PCDHA6 (protocadherin alpha 6)
- PDCD4 (programmed cell death 4)
- POMT2 (protein O-mannosyltransferase 2)
- PPFIBP2 (PPFIB scaffold protein 2)
- PSMB2 (proteasome 20S subunit beta 2)
- PTDSS2 (phosphatidylserine synthase 2)
- PTPN21 (protein tyrosine phosphatase non-receptor type 21)
- PTPRM (protein tyrosine phosphatase receptor type M)
- RCBTB2 (RCC1 and BTB domain containing protein 2)
- RIGI (RNA sensor RIG-I)
- RNF19B (ring finger protein 19B)
- RPL13 (ribosomal protein L13)
- SKIC2 (SKI2 subunit of superkiller complex)
- SLC23A2 (solute carrier family 23 member 2)
- SLC24A3 (solute carrier family 24 member 3)
- SLC44A1 (solute carrier family 44 member 1)
- SLC7A1 (solute carrier family 7 member 1)
- SMC4 (structural maintenance of chromosomes 4)
- SOCS3 (suppressor of cytokine signaling 3)
- SORBS1 (sorbin and SH3 domain containing 1)
- SOX13 (SRY-box transcription factor 13)
- SOX9 (SRY-box transcription factor 9)
- SSBP1 (single stranded DNA binding protein 1)
- ST3GAL2 (ST3 beta-galactoside alpha-2,3-sialyltransferase 2)
- TENT5C (terminal nucleotidyltransferase 5C)
- THNSL1 (threonine synthase like 1)
- TLR2 (toll like receptor 2)
- TMEM120B (transmembrane protein 120B)
- TMT1A (thiol methyltransferase 1A)
- TNFRSF25 (TNF receptor superfamily member 25)
- TRABD (TraB domain containing)
- TRAF2 (TNF receptor associated factor 2)
- UPK3B (uroplakin 3B)
- VPS26C (VPS26 endosomal protein sorting factor C)
- XRCC2 (X-ray repair cross complementing 2)
- ZHX3 (zinc fingers and homeoboxes 3)
- ZMYM6 (zinc finger MYM-type containing 6)
- ZNF3 (zinc finger protein 3)
- ZNF574 (zinc finger protein 574)
- ZNF589 (zinc finger protein 589)
- ZNF862 (zinc finger protein 862)

Decreased expression (100):
- SCN1B (sodium voltage-gated channel beta subunit 1)
- BTBD2 (BTB domain containing 2)
- LY6D (lymphocyte antigen 6 family member D)
- TMEM39B (transmembrane protein 39B)
- OSMR (oncostatin M receptor)
- KIZ (kizuna centrosomal protein)
- PTTG3P (pituitary tumor-transforming 3, pseudogene)
- GNA14 (G protein subunit alpha 14)
- SERPINF1 (serpin family F member 1)
- KLHL26 (kelch like family member 26)
- VPS33A (VPS33A core subunit of CORVET and HOPS complexes)
- TCTA (T cell leukemia translocation altered)
- B9D2 (B9 domain containing 2)
- LMO2 (LIM domain only 2)
- SOWAHC (sosondowah ankyrin repeat domain family member C)
- CLN6 (CLN6 transmembrane ER protein)
- KCNK15 (potassium two pore domain channel subfamily K member 15)
- GUCY1B2 (guanylate cyclase 1 soluble subunit beta 2 (pseudogene))
- CLSPN (claspin)
- CDK20 (cyclin dependent kinase 20)
- CRYL1 (crystallin lambda 1)
- FOXJ2 (forkhead box J2)
- RFTN1 (raftlin, lipid raft linker 1)
- XRCC1 (X-ray repair cross complementing 1)
- SLCO4A1 (solute carrier organic anion transporter family member 4A1)
- IFT70A (intraflagellar transport 70A)
- PIGZ (phosphatidylinositol glycan anchor biosynthesis class Z (Gwada blood group))
- TNFRSF11A (TNF receptor superfamily member 11a)
- MNX1 (motor neuron and pancreas homeobox 1)
- PAIP2B (poly(A) binding protein interacting protein 2B)
- ANKFY1 (ankyrin repeat and FYVE domain containing 1)
- DLEU2 (deleted in lymphocytic leukemia 2)
- NPFFR1 (neuropeptide FF receptor 1)
- MUL1 (mitochondrial E3 ubiquitin protein ligase 1)
- SIX1 (SIX homeobox 1)
- BIK (BCL2 interacting killer)
- DCUN1D2 (defective in cullin neddylation 1 domain containing 2)
- TIMM50 (translocase of inner mitochondrial membrane 50)
- CASZ1 (castor zinc finger 1)
- FA2H (fatty acid 2-hydroxylase)
- OXTR (oxytocin receptor)
- FBXO22 (F-box protein 22)
- ARHGDIB (Rho GDP dissociation inhibitor beta)
- LIME1 (Lck interacting transmembrane adaptor 1)
- BFSP1 (beaded filament structural protein 1)
- JMJD4 (jumonji domain containing 4)
- MAP4K2 (mitogen-activated protein kinase kinase kinase kinase 2)
- BCORL1 (BCL6 corepressor like 1)
- LPAR4 (lysophosphatidic acid receptor 4)
- AGPAT3 (1-acylglycerol-3-phosphate O-acyltransferase 3)
- SYT17 (synaptotagmin 17)
- NFKBIB (NFKB inhibitor beta)
- EPHA2 (EPH receptor A2)
- ZNF226 (zinc finger protein 226)
- IMPDH1 (inosine monophosphate dehydrogenase 1)
- ASPSCR1 (ASPSCR1 tether for SLC2A4, UBX domain containing)
- SGTA (small glutamine rich tetratricopeptide repeat co-chaperone alpha)
- GARRE1 (granule associated Rac and RHOG effector 1)
- UBQLN4 (ubiquilin 4)
- GID4 (GID complex subunit 4 homolog)
- CDKN2AIP (CDKN2A interacting protein)
- CHST7 (carbohydrate sulfotransferase 7)
- ZNF250 (zinc finger protein 250)
- ZNF444 (zinc finger protein 444)
- HERC6 (HECT and RLD domain containing E3 ubiquitin protein ligase family member 6)
- PIP5K1C (phosphatidylinositol-4-phosphate 5-kinase type 1 gamma)
- KIF13B (kinesin family member 13B)
- PLEKHB1 (pleckstrin homology domain containing B1)
- GCNT2 (glucosaminyl (N-acetyl) transferase 2 (I blood group))
- MRNIP (MRN complex interacting protein)
- CTAGE9 (CTAGE family member 9)
- NEK11 (NIMA related kinase 11)
- KCNS3 (potassium voltage-gated channel modifier subfamily S member 3)
- SKA1 (spindle and kinetochore associated complex subunit 1)
- SOX3 (SRY-box transcription factor 3)
- RHPN1-AS1 (RHPN1 antisense RNA 1)
- SH2B3 (SH2B adaptor protein 3)
- ZNF532 (zinc finger protein 532)
- MMP15 (matrix metallopeptidase 15)
- EGLN3 (egl-9 family hypoxia inducible factor 3)
- CCDC69 (coiled-coil domain containing 69)
- PRSS16 (serine protease 16)
- CAMTA2 (calmodulin binding transcription activator 2)
- UBXN6 (UBX domain protein 6)
- MBNL3 (muscleblind like splicing regulator 3)
- ERMAP (erythroblast membrane associated protein (Scianna blood group))
- FAAP24 (FA core complex associated protein 24)
- CLCN2 (chloride voltage-gated channel 2)
- ARHGAP45 (Rho GTPase activating protein 45)
- AAAS (aladin WD repeat nucleoporin)
- PARD6A (par-6 family cell polarity regulator alpha)
- TBC1D17 (TBC1 domain family member 17)
- EDAR (ectodysplasin A receptor)
- H2AC14 (H2A clustered histone 14)
- NPIPB15 (nuclear pore complex interacting protein family member B15)
- BAP1 (BRCA1 associated deubiquitinase 1)
- HLA-J (major histocompatibility complex, class I, J (pseudogene))
- LRRC61 (leucine rich repeat containing 61)
- ZNF8 (zinc finger protein 8)
- CAPG (capping actin protein, gelsolin like)

Set: doxycycline-3479
